Perturbed factor: ZNF750 (DataSet_03_294)
Organism: Homo sapiens
Source: KnockTF
Method: differential expression after knockdown or knockout of a transcription factor or cofactor; direction is not given

Most changed genes, in the source's order (500):
LCE2B, PRR9, KRT33B, SPRR2G, WFDC12, RNASE7, KCTD4, RPTN, CLDN17, CRCT1, TMPRSS11E, KLK6, LCE1B, HMOX1, IL1R2, MUCL1, NLRP10, DSG4, KRT33A, SLC6A14, OLAH, SPINK7, FLG2, CAPN14, LCE3D,
PSG7, SLC16A4, ATP12A, KRT75, PSG2, FLG, PSG4, XKRX, APCDD1, CST6, WFDC5, CDSN, AZGP1, CRNN, PI3, LYPD5, AKR1B10, RNF39, CPA4, DAPL1, DKK1, YOD1, SPRR2C, DHRS9, PRB4,
AQP9, CNFN, BBOX1, SPNS2, KRT31, SDR9C7, PPBP, ASTN1, PRR15L, ADAMTS1, SPINK1, CD14, KRT1, GPAT3, TXNIP, SPINK6, CEACAM6, VSIG10L, PRB1, DSC1, PGCKA1, ASPRV1, TMPRSS11B, CCNA1, TDRD9,
YPEL4, LORICRIN, MFAP5, IGFBP2, KRT80, IL13RA2, ID3, EDN1, KRT8, HSD17B2, MME, SCNN1B, MMP10, MMP28, SLC16A14, VSNL1, SBSN, ESYT3, RBP7, GPR15LG, ZNF165, SH3BGRL2, PPIF, ELL3, BICC1,
NR3C2, IVL, UGCG, SLC5A1, ANXA9, GEM, CIDEA, GDA, CITED2, SDR16C5, TCN1, SLAMF9, FOS, CALB2, BNIP3L, RARRES1, TMEM200A, FOLR3, LRRC20, DPYSL2, ARRDC3, CYP1B1, CYB5R2, TLCD1, SLC27A2,
KANK4, SOX9, LY6D, SCG5, NDRG4, SPRR2B, CLCA4, ZNF83, EPS8L1, ECM1, LRIG3, ABL2, DEPDC7, CEL, SPRR3, KRT37, TM6SF1, GCLM, PKIB, NAP1L2, CORO1C, TNFAIP3, SCGB2A1, FKBP5, HCP5,
SECISBP2L, MXRA5, KLRG2, KRT23, CLCN5, GLUL, PSG6, ISG20, ID4, RPS6KA1, ZBED2, COL7A1, GBP6, RUNDC3B, IL1B, STEAP4, HSPB8, GPR160, TLCD2, SERPINE1, IFFO2, TCP11L2, MMP1, ZNF658, CHIC2,
TMEM86A, ZWINT, KRT78, CARD18, LY96, TAGLN, CXCR2, LGALS1, ADAMTS3, CTHRC1, SRD5A1, CDC42EP3, NMI, RFTN1, C15orf62, CYP4F3, BTC, SDHAF3, TTYH1, MCEE, HDHD3, CLIC2, FCHSD1, UCA1, ZDHHC23,
INSIG1, SACK1F, ZNF883, TNFSF10, EIF5A2, CLGN, PLA2G7, RGS2, SLIT2, NDRG2, TSPAN1, AMPD3, ATP6V1C2, DIRC3, GBP3, SHTN1, LSM5, PRDM1, IGFBP6, SEPTIN3, GJC1, EGR3, FOXD1, ZNF436, HOTAIR,
XPC, SLCO3A1, CFL2, RBMS2, SMARCD2, NUAK1, PLAC1, CSGALNACT1, CYP4F22, ZNF426, ZNF750, DSCAM, PRSS12, RIPK2, SERPINA3, IRX4, COXFA4L3, ZNF30, H2AC8, TUFT1, SLC20A2, FXYD3, KIF26A, SLCO4A1, PPARD,
ATP1A1, KICS2, GLRX, SMAD1, MYL9, MTRES1, C5orf46, RASA1, MMP9, EFS, COL5A2, P2RY2, RRM2, OASL, CHST2, IL33R, PGLYRP3, PIR, SH3KBP1, CFAP263, PRSS8, MBOAT1, QPRT, IRAK1BP1, KRT81,
EEIG2, MGST2, AQP3, MXD1, POF1B, ELOVL4, GSR, CALB1, CDKN2B, LXN, ARL6IP5, PLS1, TBC1D9, LCE1E, PTGS2, KLHL21, SESN1, AADACL2, ATG4C, TAP1, KRT10, C1orf116, ZNF204P, PSG9, COL4A6,
MOCOS, NCEH1, USP2, KBTBD6, IER3, MAP3K9, CXCL14, PRSS27, KLK10, ADAP2, HS3ST2, FRK, SNX7, QPCT, RHBDL1, ZDBF2, SNX10, SULF2, FAT2, MYO6, PPP1R15A, ATP6V0E2, ST6GALNAC3, PLAT, ADM,
NPM3, DDX60, RASGEF1B, TGIF2, ASAP1, TRIM22, PKP1, OCLN, CHRNA9, FOXQ1, TJP1, NUDT6, IMPA2, AP2B1, PLBD1, ESPL1, FBXO5, P4HTM, THBS2, UBL3, IFIT2, PCSK5, SERPING1, NBL1, KLHDC8B,
OSMR, CDR2L, BMAL2, ZNF18, RAB11FIP1, SGMS1, C6orf132, IGFL1, PDCD2L, CUTC, VSIG10, ALOXE3, RAB3B, TTC39C, ARHGEF3, CFD, ZNF415, PARP1, CNST, TRAPPC6A, RLN2, TP53TG1, GALNT1, IGSF9, CSRP1,
SRM, CCM2, FBXO16, SOAT1, MUC1, SLC24A3, DNAJB4, PSMB8, SYNC, ALDH7A1, CTH, ARSI, GLT8D1, ALOX15B, KAT2B, H4C8, LYPD6B, LOXL1, PITX1, OIP5, OMA1, SMPD3, IFIT5, COL21A1, AIF1L,
FABP7, S100A4, HCG11, GBA2, VAV3, TGFA, DCXR, PRND, CHMP1B, F3, SPARC, KLK11, SMOC1, PLA2G4A, AKR1C3, RRAGB, LPAR5, NUBPL, TRIM56, LATS2, LRRCC1, CAMP, NFATC2, PPP1R16A, PNPO,
GON7, AP1S3, ESM1, RAB15, FEM1C, ELOVL7, CRB3, AKR1B1, PRSS16, GAB2, DUSP5, HSD11B2, TLCD3A, CDC7, NMU, CLIP4, BCS1L, FAIM, NHERF1, KLK12, GAS2L3, HLTF, TMEM45A, FANCE, ALDH2,
LOC257396, PYCARD, RORA, NFE2L1, CDKN3, USP38, CDA, AVPI1, DAPK2, GPD1L, MCM3, LRRN1, SLC39A11, SACK1C, PLAUR, SLC25A23, DPH5, HYAL1, GJA1, KLF4, SPAG1, TMCO6, MGLL, CTBS, RFC4,
HMGN4, ZNF616, POLR3GL, CRIP1, LAMB1, IFIT1, DYRK4, PRTFDC1, HES5, KLHDC7B, FDXR, TMEM14A, TRIM16, CHRNB1, ZNF32, PEX12, HMGN3, PLCXD2, STXBP1, CBR1, LYPLAL1, LSM2, TP53BP2, NMRAL2P, ARHGAP29
